# salsolinol-4816

Organism: Homo sapiens
Source: Harmonizome dataset CMAP Signatures of Differentially Expressed Genes for Small Molecules
Set type: small molecule perturbation
Association: gene-small molecule associations by differential expression of gene following small molecule perturbation
Measurement: gene expression by microarray

Increased expression (98):
- ST6GAL1 (ST6 beta-galactoside alpha-2,6-sialyltransferase 1)
- CD34 (CD34 molecule)
- RIF1 (replication timing regulatory factor 1)
- HPGD (15-hydroxyprostaglandin dehydrogenase)
- SLC30A3 (solute carrier family 30 member 3)
- ODAD2 (outer dynein arm docking complex subunit 2)
- NDOR1 (NADPH dependent diflavin oxidoreductase 1)
- AKAP6 (A-kinase anchoring protein 6)
- CEP135 (centrosomal protein 135)
- PALM (paralemmin)
- TRIM10 (tripartite motif containing 10)
- MINK1 (misshapen like kinase 1)
- RABGAP1 (RAB GTPase activating protein 1)
- C1orf54 (chromosome 1 open reading frame 54)
- AKAP11 (A-kinase anchoring protein 11)
- PDLIM3 (PDZ and LIM domain 3)
- SLC7A1 (solute carrier family 7 member 1)
- MBNL2 (muscleblind like splicing regulator 2)
- PRELP (proline and arginine rich end leucine rich repeat protein)
- KIF21B (kinesin family member 21B)
- NNAT (neuronatin)
- ATP6V1B1 (ATPase H+ transporting V1 subunit B1)
- JUN (Jun proto-oncogene, AP-1 transcription factor subunit)
- NPTX1 (neuronal pentraxin 1)
- TCF12 (transcription factor 12)
- DDR1-DT (DDR1 divergent transcript)
- KLF12 (KLF transcription factor 12)
- HECW1 (HECT, C2 and WW domain containing E3 ubiquitin protein ligase 1)
- PLA2G6 (phospholipase A2 group VI)
- DBH (dopamine beta-hydroxylase)
- NFX1 (nuclear transcription factor, X-box binding 1)
- CRYBG2 (crystallin beta-gamma domain containing 2)
- RUNX1 (RUNX family transcription factor 1)
- ABCA7 (ATP binding cassette subfamily A member 7)
- IGFBP6 (insulin like growth factor binding protein 6)
- GTPBP1 (GTP binding protein 1)
- GRB10 (growth factor receptor bound protein 10)
- MYB (MYB proto-oncogene, transcription factor)
- IFT54 (intraflagellar transport 54)
- COL1A1 (collagen type I alpha 1 chain)
- CHRNA10 (cholinergic receptor nicotinic alpha 10 subunit)
- APOH (apolipoprotein H)
- WNK1 (WNK lysine deficient protein kinase 1)
- PIP (prolactin induced protein)
- PECAM1 (platelet and endothelial cell adhesion molecule 1)
- N4BP2L1 (NEDD4 binding protein 2 like 1)
- EMID1 (EMI domain containing 1)
- VAMP1 (vesicle associated membrane protein 1)
- SLC6A2 (solute carrier family 6 member 2)
- PLCH1 (phospholipase C eta 1)
- PPP2R5B (protein phosphatase 2 regulatory subunit B'beta)
- NR6A1 (nuclear receptor subfamily 6 group A member 1)
- TAAR3P (trace amine associated receptor 3, pseudogene)
- PRB1 (proline rich protein BstNI subfamily 1)
- SNTB2 (syntrophin beta 2)
- TRMT9B (tRNA methyltransferase 9B (putative))
- JMJD6 (jumonji domain containing 6, arginine demethylase and lysine hydroxylase)
- OSBP2 (oxysterol binding protein 2)
- AURKA (aurora kinase A)
- ELSPBP1 (epididymal sperm binding protein 1)
- THNSL2 (threonine synthase like 2)
- LOC100286895 (cell division cycle 27 homolog pseudogene)
- MAPK7 (mitogen-activated protein kinase 7)
- IGL (immunoglobulin lambda locus)
- TPSG1 (tryptase gamma 1)
- TRIM3 (tripartite motif containing 3)
- MED25 (mediator complex subunit 25)
- HABP2 (hyaluronan binding protein 2)
- TDRKH (tudor and KH domain containing)
- SCN10A (sodium voltage-gated channel alpha subunit 10)
- MBD2 (methyl-CpG binding domain protein 2)
- CACNB1 (calcium voltage-gated channel auxiliary subunit beta 1)
- LOC284244
- HBD (hemoglobin subunit delta)
- PTCRA (pre T cell antigen receptor alpha)
- GPNMB (glycoprotein nmb)
- NFATC4 (nuclear factor of activated T cells 4)
- GP2 (glycoprotein 2)
- TRIM29 (tripartite motif containing 29)
- RGS12 (regulator of G protein signaling 12)
- NBL1 (NBL1, DAN family BMP antagonist)
- HSDL2 (hydroxysteroid dehydrogenase like 2)
- RBMS2 (RNA binding motif single stranded interacting protein 2)
- ZNF208 (zinc finger protein 208)
- FHL1 (four and a half LIM domains 1)
- CDH11 (cadherin 11)
- CLEC3B (C-type lectin domain family 3 member B)
- SLC5A2 (solute carrier family 5 member 2)
- LEF1 (lymphoid enhancer binding factor 1)
- XRCC4 (X-ray repair cross complementing 4)
- OR1D2 (olfactory receptor family 1 subfamily D member 2)
- TAPBP (TAP binding protein)
- HNRNPU (heterogeneous nuclear ribonucleoprotein U)
- IGF1R (insulin like growth factor 1 receptor)
- SCNN1A (sodium channel epithelial 1 subunit alpha)
- HS6ST1 (heparan sulfate 6-O-sulfotransferase 1)
- TM4SF20 (transmembrane 4 L six family member 20)
- MIP (major intrinsic protein of lens fiber)

Decreased expression (100):
- ABITRAM (actin binding transcription modulator)
- ACADSB (acyl-CoA dehydrogenase short/branched chain)
- ADAM15 (ADAM metallopeptidase domain 15)
- AIDA (axin interactor, dorsalization associated)
- AKTIP (AKT interacting protein)
- APPL2 (adaptor protein, phosphotyrosine interacting with PH domain and leucine zipper 2)
- ARHGAP12 (Rho GTPase activating protein 12)
- ARID3B (AT-rich interaction domain 3B)
- ASAP1 (ArfGAP with SH3 domain, ankyrin repeat and PH domain 1)
- ASAP1-IT1 (ASAP1 intronic transcript 1)
- BBC3 (BCL2 binding component 3)
- BSG (basigin (Ok blood group))
- CAPG (capping actin protein, gelsolin like)
- CASP3 (caspase 3)
- CDC37 (cell division cycle 37, HSP90 cochaperone)
- CHCHD3 (coiled-coil-helix-coiled-coil-helix domain containing 3)
- CIRSR (corepressor of RBPJ and splicing regulator)
- CRBN (cereblon)
- CTDP1 (CTD phosphatase 1)
- CYB5R4 (cytochrome b5 reductase 4)
- DCAF17 (DDB1 and CUL4 associated factor 17)
- DDA1 (DET1 and DDB1 associated 1)
- DET1 (DET1 partner of COP1 E3 ubiquitin ligase)
- ECHDC1 (ethylmalonyl-CoA decarboxylase 1)
- ELP3 (elongator acetyltransferase complex subunit 3)
- EML4 (EMAP like 4)
- ERN2 (endoplasmic reticulum to nucleus signaling 2)
- EXOC5 (exocyst complex component 5)
- FLVCR2 (FLVCR choline and putative heme transporter 2)
- FOXJ2 (forkhead box J2)
- FZD3 (frizzled class receptor 3)
- GDE1 (glycerophosphodiester phosphodiesterase 1)
- GIT2 (GIT ArfGAP 2)
- GMCL1 (germ cell-less 1, spermatogenesis associated)
- GMPR2 (guanosine monophosphate reductase 2)
- GTF2A1 (general transcription factor IIA subunit 1)
- GTF2I (general transcription factor IIi)
- GTF3C4 (general transcription factor IIIC subunit 4)
- H2AC14 (H2A clustered histone 14)
- H2BC11 (H2B clustered histone 11)
- HLA-DRB1 (major histocompatibility complex, class II, DR beta 1)
- ITFG1 (integrin alpha FG-GAP repeat containing 1)
- KCTD3 (potassium channel tetramerization domain containing 3)
- KMT5A (lysine methyltransferase 5A)
- LNPEP (leucyl and cystinyl aminopeptidase)
- LRRC61 (leucine rich repeat containing 61)
- MED17 (mediator complex subunit 17)
- MOCS3 (molybdenum cofactor synthesis 3)
- MPDU1 (mannose-P-dolichol utilization defect 1)
- NFS1 (NFS1 cysteine desulfurase)
- NUBP1 (NUBP iron-sulfur cluster assembly factor 1, cytosolic)
- NUP62CL (nucleoporin 62 C-terminal like)
- OCLN (occludin)
- PCDHB3 (protocadherin beta 3)
- PCOTH (prostate and testis expressed opposite C1QTNF9B and MIPEP)
- PIGB (phosphatidylinositol glycan anchor biosynthesis class B)
- PLA2G15 (phospholipase A2 group XV)
- PNRC1 (proline rich nuclear receptor coactivator 1)
- POLR3D (RNA polymerase III subunit D)
- PRICKLE3 (prickle planar cell polarity protein 3)
- PTCD2 (pentatricopeptide repeat domain 2)
- PTPRU (protein tyrosine phosphatase receptor type U)
- RASSF1 (Ras association domain family member 1)
- RIOK2 (RIO kinase 2)
- RLF (RLF zinc finger)
- RNF146 (ring finger protein 146)
- RNF19B (ring finger protein 19B)
- RP2 (RP2 activator of ARL3 GTPase)
- RPL23AP32 (ribosomal protein L23a pseudogene 32)
- RPUSD2 (RNA pseudouridine synthase domain containing 2)
- RSL24D1 (ribosomal L24 domain containing 1)
- SCPEP1 (serine carboxypeptidase 1)
- SELENOT (selenoprotein T)
- SERPINA3 (serpin family A member 3)
- SGPP1 (sphingosine-1-phosphate phosphatase 1)
- SIAH2 (siah E3 ubiquitin protein ligase 2)
- SLC12A5 (solute carrier family 12 member 5)
- SLC20A2 (solute carrier family 20 member 2)
- SLC25A21 (solute carrier family 25 member 21)
- SLC25A23 (solute carrier family 25 member 23)
- SLC44A1 (solute carrier family 44 member 1)
- SLC9D1 (solute carrier family 9 member D1)
- SLIT2 (slit guidance ligand 2)
- SOX3 (SRY-box transcription factor 3)
- STARD5 (StAR related lipid transfer domain containing 5)
- TBCC (tubulin folding cofactor C)
- TMEM230 (transmembrane protein 230)
- TMEM267 (transmembrane protein 267)
- TRAF6 (TNF receptor associated factor 6)
- TSPAN1 (tetraspanin 1)
- TTC17 (tetratricopeptide repeat domain 17)
- TUBA3C (tubulin alpha 3c)
- TWSG1 (twisted gastrulation BMP signaling modulator 1)
- USB1 (U6 snRNA biogenesis phosphodiesterase 1)
- USP27X (ubiquitin specific peptidase 27 X-linked)
- YWHAH (tyrosine 3-monooxygenase/tryptophan 5-monooxygenase activation protein eta)
- ZBED8 (zinc finger BED-type containing 8)
- ZC3H12A (zinc finger CCCH-type containing 12A)
- ZNF12 (zinc finger protein 12)
- ZNF324 (zinc finger protein 324)
